Organism: Homo sapiens
Source: Harmonizome dataset LINCS L1000 CMAP Signatures of Differentially Expressed Genes for Small Molecules
Set type: small molecule perturbation
Association: gene-small molecule associations by differential expression of gene following small molecule perturbation
Measurement: gene expression by L1000 assay

Increased expression (107):
1060P11.3, ABCC3, AGTR1, AKAP12, ALDH5A1, ANXA4, ARMCX1, ATP9A, AZGP1, BTG1, CADM1, CAMK2N1, CAST, CBX7, CCND2, COLEC12, CUTA, DDX17, DEPTOR, DHRS3, DKK3, DOCK9, DUSP1, DUSP4, DUSP5,
DUSP6, EFNA1, EIF3D, EIF3L, EIF4B, FDFT1, FGG, GALC, GAS6, GJA1, GOLGA8B, GSDMB, GSTK1, H2AC6, HBP1, HEBP1, HLA-DPA1, HLA-E, HSD17B11, ID4, IFI6, IFITM1, IGBP1, IGF1R, IMPDH2,
IRS2, ITGA3, KCNJ2, KLF6, LAMA4, LDLR, LDOC1, LEPR, LGALS3, LGALS8, LPAR6, LXN, MAF, MAFF, MAN1C1, MARCKS, MBTPS1, MET, MX1, MXI1, NOP53, NPEPL1, NT5E, OPTN, P4HTM,
PAPSS2, PDGFD, PEG3, PIK3IP1, PLAT, PNRC1, PSD3, PTGIS, QARS, RNASET2, RNF128, SCAMP1, SELENOP, SH3BGRL, SLC25A6, SMAD3, SNHG32, SOD2, SST, ST13, TFPI2, TIMP1, TMT1A, TNFSF10, TP53,
TPP1, TRAPPC6A, TRIB2, TXNIP, WDR45, YPEL5, ZNF277

Decreased expression (114):
- ABHD6 (abhydrolase domain containing 6, acylglycerol lipase)
- ADI1 (acireductone dioxygenase 1)
- ADRB2 (adrenoceptor beta 2)
- ANP32E (acidic nuclear phosphoprotein 32 family member E)
- ASF1B (anti-silencing function 1B histone chaperone)
- ASPM (assembly factor for spindle microtubules)
- ATAD2 (ATPase family AAA domain containing 2)
- AURKA (aurora kinase A)
- BAG2 (BAG cochaperone 2)
- BIRC5 (baculoviral IAP repeat containing 5)
- BUB1 (BUB1 mitotic checkpoint serine/threonine kinase)
- CCNA2 (cyclin A2)
- CCNB2 (cyclin B2)
- CCNF (cyclin F)
- CDC25A (cell division cycle 25A)
- CDC6 (cell division cycle 6)
- CDCA3 (cell division cycle associated 3)
- CDCA8 (cell division cycle associated 8)
- CDK1 (cyclin dependent kinase 1)
- CDKN3 (cyclin dependent kinase inhibitor 3)
- CENPA (centromere protein A)
- CENPE (centromere protein E)
- CENPF (centromere protein F)
- CENPN (centromere protein N)
- CEP55 (centrosomal protein 55)
- CHORDC1 (cysteine and histidine rich domain containing 1)
- CIT (citron rho-interacting serine/threonine kinase)
- CKS1B (CDC28 protein kinase regulatory subunit 1B)
- CKS2 (CDC28 protein kinase regulatory subunit 2)
- CSE1L (chromosome segregation 1 like)
- CSRP2 (cysteine and glycine rich protein 2)
- CTSZ (cathepsin Z)
- CYB5A (cytochrome b5 type A)
- DBF4 (DBF4-CDC7 kinase regulatory subunit)
- DLGAP5 (DLG associated protein 5)
- DTL (denticleless E3 ubiquitin protein ligase adapter)
- EAF2 (ELL associated factor 2)
- EXO1 (exonuclease 1)
- FAM111A (FAM111 trypsin like peptidase A)
- FEN1 (flap structure-specific endonuclease 1)
- GGH (gamma-glutamyl hydrolase)
- GINS1 (GINS complex subunit 1)
- GINS2 (GINS complex subunit 2)
- GRWD1 (glutamate rich WD repeat containing 1)
- H2AX (H2A.X variant histone)
- HAT1 (histone acetyltransferase 1)
- HJURP (Holliday junction recognition protein)
- HMMR (hyaluronan mediated motility receptor)
- IGHM (immunoglobulin heavy constant mu)
- IGKV4-1 (immunoglobulin kappa variable 4-1)
- JPT1 (Jupiter microtubule associated homolog 1)
- KIF14 (kinesin family member 14)
- KIF18B (kinesin family member 18B)
- KIF20A (kinesin family member 20A)
- KIF4A (kinesin family member 4A)
- KPNA2 (karyopherin subunit alpha 2)
- LMNB1 (lamin B1)
- LOXL1 (lysyl oxidase like 1)
- LTF (lactotransferrin)
- MAD2L1 (mitotic arrest deficient 2 like 1)
- MAL (mal, T cell differentiation protein (MAL blood group))
- MARS1 (methionyl-tRNA synthetase 1)
- MCM10 (minichromosome maintenance 10 replication initiation factor)
- MELK (maternal embryonic leucine zipper kinase)
- MKI67 (marker of proliferation Ki-67)
- MYBL2 (MYB proto-oncogene like 2)
- NCAPG (non-SMC condensin I complex subunit G)
- NDC80 (NDC80 kinetochore complex component)
- NEK2 (NIMA related kinase 2)
- ODC1 (ornithine decarboxylase 1)
- OIP5 (Opa interacting protein 5)
- ORC6 (origin recognition complex subunit 6)
- PBK (PDZ binding kinase)
- PHGDH (phosphoglycerate dehydrogenase)
- PLK1 (polo like kinase 1)
- PLK4 (polo like kinase 4)
- POLR3K (RNA polymerase III subunit K)
- PRC1 (protein regulator of cytokinesis 1)
- PRPF4 (pre-mRNA splicing tri-snRNP complex factor PRPF4)
- PSAT1 (phosphoserine aminotransferase 1)
- RAD51C (RAD51 paralog C)
- RFC3 (replication factor C subunit 3)
- RFC4 (replication factor C subunit 4)
- RFC5 (replication factor C subunit 5)
- RRM2 (ribonucleotide reductase regulatory subunit M2)
- S100A7 (S100 calcium binding protein A7)
- S100A8 (S100 calcium binding protein A8)
- S100A9 (S100 calcium binding protein A9)
- SGCB (sarcoglycan beta)
- SHCBP1 (SHC binding and spindle associated 1)
- SLC15A2 (solute carrier family 15 member 2)
- SLC1A4 (solute carrier family 1 member 4)
- SLC47A1 (solute carrier family 47 member 1)
- SMC2 (structural maintenance of chromosomes 2)
- SPC25 (SPC25 component of NDC80 kinetochore complex)
- SPDL1 (spindle apparatus coiled-coil protein 1)
- SPRR1A (small proline rich protein 1A)
- SPRR3 (small proline rich protein 3)
- STEAP1 (STEAP family member 1)
- SUV39H1 (SUV39H1 histone lysine methyltransferase)
- TACC3 (transforming acidic coiled-coil containing protein 3)
- TK1 (thymidine kinase 1)
- TMEM176B (transmembrane protein 176B)
- TMPO (thymopoietin)
- TOP2A (DNA topoisomerase II alpha)
- TPX2 (TPX2 microtubule nucleation factor)
- TRIP13 (thyroid hormone receptor interactor 13)
- TTK (TTK protein kinase)
- TXNDC9 (thioredoxin domain containing 9)
- UBE2C (ubiquitin conjugating enzyme E2 C)
- UBE2S (ubiquitin conjugating enzyme E2 S)
- VRK1 (VRK serine/threonine kinase 1)
- YKT6 (YKT6 vesicular SNARE protein)
- ZWINT (ZW10 interacting kinetochore protein)

Set: BRD-K67868012_PI-103_A549_24_h_3.33_um
